Ferulic acid_AsPC-1
Homo sapiens, Harmonizome dataset Tahoe Therapeutics Tahoe 100M Perturbation Atlas

Ferulic acid perturbation in AsPC-1 cell line (Tahoe Therapeutics)

Set type: drug perturbation
Association: gene-drug perturbation associations by differential expression of gene following drug perturbation
Measurement: gene expression by RNA-seq

Increased expression (100):
- FLNB (filamin B)
- AKAP12 (A-kinase anchoring protein 12)
- LAMB3 (laminin subunit beta 3)
- PTMA (prothymosin alpha)
- PLEC (plectin)
- MYH9 (myosin heavy chain 9)
- BAIAP2L1 (BAR/IMD domain containing adaptor protein 2 like 1)
- LMTK2 (lemur tail kinase 2)
- KRT18 (keratin 18)
- EEF2 (eukaryotic translation elongation factor 2)
- ITPRID2 (ITPR interacting domain containing 2)
- ITGB1 (integrin subunit beta 1)
- KRT8 (keratin 8)
- EZR (ezrin)
- ACTG1 (actin gamma 1)
- RPS3 (ribosomal protein S3)
- MPRIP (myosin phosphatase Rho interacting protein)
- LMO7 (LIM domain 7)
- UPP1 (uridine phosphorylase 1)
- KCNK1 (potassium two pore domain channel subfamily K member 1)
- DSPP (dentin sialophosphoprotein)
- MBOAT2 (membrane bound glycerophospholipid O-acyltransferase 2)
- GRB10 (growth factor receptor bound protein 10)
- BHLHE40 (basic helix-loop-helix family member e40)
- SLMAP (sarcolemma associated protein)
- RPL37A (ribosomal protein L37a)
- PABPC1 (poly(A) binding protein cytoplasmic 1)
- HNRNPA1 (heterogeneous nuclear ribonucleoprotein A1)
- RACK1 (receptor for activated C kinase 1)
- TNIP1 (TNFAIP3 interacting protein 1)
- SEMA3B (semaphorin 3B)
- RPS12 (ribosomal protein S12)
- B2M (beta-2-microglobulin)
- HNRNPU (heterogeneous nuclear ribonucleoprotein U)
- TPM3 (tropomyosin 3)
- SLC2A1 (solute carrier family 2 member 1)
- CEACAM5 (CEA cell adhesion molecule 5)
- BIRC6 (baculoviral IAP repeat containing 6)
- MXD1 (MAX dimerization protein 1)
- ARL6IP1 (ARL6 interacting reticulophagy regulator 1)
- EGR1 (early growth response 1)
- SRRM2 (serine/arginine repetitive matrix 2)
- LOC112694756 (uncharaterized LOC112694756)
- MAP4K4 (mitogen-activated protein kinase kinase kinase kinase 4)
- SF3B1 (splicing factor 3b subunit 1)
- RCOR1 (REST corepressor 1)
- MUC17 (mucin 17, cell surface associated)
- ANXA2 (annexin A2)
- NCOA3 (nuclear receptor coactivator 3)
- BNIP3L (BCL2 interacting protein 3 like)
- FOSL1 (FOS like 1, AP-1 transcription factor subunit)
- PGK1 (phosphoglycerate kinase 1)
- SPTBN1 (spectrin beta, non-erythrocytic 1)
- PTPRF (protein tyrosine phosphatase receptor type F)
- F3 (coagulation factor III, tissue factor)
- ESYT2 (extended synaptotagmin 2)
- KCMF1 (potassium channel modulatory factor 1)
- LAMC2 (laminin subunit gamma 2)
- UBA6 (ubiquitin like modifier activating enzyme 6)
- NCOR2 (nuclear receptor corepressor 2)
- CD55 (CD55 molecule (Cromer blood group))
- STK39 (serine/threonine kinase 39)
- EEF1A1 (eukaryotic translation elongation factor 1 alpha 1)
- PPP1R15A (protein phosphatase 1 regulatory subunit 15A)
- S100A10 (S100 calcium binding protein A10)
- FAM107B (family with sequence similarity 107 member B)
- OSBP2 (oxysterol binding protein 2)
- KIRREL1 (kirre like nephrin family adhesion molecule 1)
- EIF3H (eukaryotic translation initiation factor 3 subunit H)
- FSCN1 (fascin actin-bundling protein 1)
- RPS27A (ribosomal protein S27a)
- RPL26 (ribosomal protein L26)
- RPS8 (ribosomal protein S8)
- PLAUR (plasminogen activator, urokinase receptor)
- B4GALT5 (beta-1,4-galactosyltransferase 5)
- RBM39 (RNA binding motif protein 39)
- FTH1 (ferritin heavy chain 1)
- HSP90B1 (heat shock protein 90 beta family member 1)
- NONO (non-POU domain containing octamer binding)
- CTBP2 (C-terminal binding protein 2)
- SFTPA2 (surfactant protein A2)
- FA2H (fatty acid 2-hydroxylase)
- MED15 (mediator complex subunit 15)
- PPDPF (pancreatic progenitor cell differentiation and proliferation factor)
- RPL30 (ribosomal protein L30)
- EPCAM (epithelial cell adhesion molecule)
- FOXO3 (forkhead box O3)
- HRNR (hornerin)
- CDH17 (cadherin 17)
- EPS8 (EGFR pathway substrate 8, signaling adaptor)
- PTK2 (protein tyrosine kinase 2)
- EIF3E (eukaryotic translation initiation factor 3 subunit E)
- JUP (junction plakoglobin)
- HSPA8 (heat shock protein family A (Hsp70) member 8)
- CALM2 (calmodulin 2)
- PPP2R2A (protein phosphatase 2 regulatory subunit Balpha)
- APP (amyloid beta precursor protein)
- RPS10 (ribosomal protein S10)
- TMSB4X (thymosin beta 4 X-linked)
- GCNT3 (glucosaminyl (N-acetyl) transferase 3, mucin type)

Decreased expression (100):
GAPDH, ITGA2, EFNA5, EGFR, MBNL1, ZBTB20, MT2A, OSMR, TXNRD1, ARPC1B, DOCK5, VIM, AGAP1, JMJD1C, VCL, BRIP1, IMMP2L, SMURF1, TBC1D8, PDE4D, HMGA2, RIGI, ZSWIM6, PARP14, ADNP,
EIF4G2, PHLDA1, EHBP1, TBL1XR1, TNFRSF6B, TSC22D2, IFI16, GREB1L, MAML2, UBC, TXNIP, RPS24, EXT1, UACA, AHNAK, ATP5F1B, FER, DDX60L, PAN3, ARHGEF12, SDC4, MARCKS, NF1, ASH1L, ROCK2,
HP1BP3, ANTXR2, RBM25, ARB2A, SLC38A2, BPTF, RAPGEF2, AGO2, MED13, RTN4, PMP22, PCBP2, PDXDC1, NFE2L2, AKAP9, SPRED2, FBXW7, HDAC9, MBD5, NABP1, STAT1, EPSTI1, LOC102724023, FRYL, PKP4,
AVL9, AGPAT4, LNPEP, BMPR2, ARPC5, MAP3K5, SH3BGRL3, CDCP1, LPP, C6orf62, CENPF, SAMD9, TGM2, LCOR, SERINC5, FAM3C, RPL28, ANKIB1, UBE2R2, POLR2A, IGF2BP3, CYB5R3, TUT7, RABGAP1L, SRGAP1
